# CPC004 HCC515 24H-emetine-10.0

Organism: Homo sapiens
Source: Enrichr library LINCS L1000 Chem Pert
Set type: genes differentially expressed after treatment with a drug or compound
Resource: https://clue.io/

Up-regulated or higher (164):
AASS, ABLIM1, ACKR4, ADO, AGA, ALDH3A2, ALDH7A1, AMDHD2, ANKRD10, ANKRD17, ANKRD6, ANP32A, ANXA4, ARHGAP28, ARHGEF3, ARID4B, ARID5B, ATP11A, ATPAF2, BAG4, BAP1, BCL7C, BIRC5, BRCC3, C11orf71,
CA14, CA5BP1, CACNA1B, CACNG4, CAMK1D, CAPN10, CCDC30, CCDC59, CCDC6, CCL25, CCND2, CD44, CD47, CDADC1, CDC20, CDH15, CDKN2A, CENPF, CEP104, CERS4, CFH, CGGBP1, CHAF1A, CHD1L, CHD8,
CLDN7, CRHR2, CST8, CSTF2T, CTBP1, CYP39A1, CYP4A11, CYP4B1, DDX17, DDX28, DHRS7, DSN1, DSTN, DTX3, DYSF, ECH1, EDA, EDEM3, EEF1E1, EGF, EHD2, EI24, ELF5, EN2, EPB41L2,
ERAP1, EZH2, FAM174C, FCGR2A, FGF5, FGF6, FJX1, FNDC3A, FRY, FTSJ1, FZD3, G3BP1, GABRB3, GADD45A, GARRE1, GJA9, GPC1, GRIN2A, GUCY1B1, GUCY1B2, GUF1, GULP1, H2BC4, HCCS, HCFC2,
HFE, HLF, HNF4G, HNRNPA3, HOMER2, HS2ST1, ID3, ID4, IPO4, ITGB5, KAT8, KCNK1, KDM3A, KLHDC8A, KLHL21, LAP3, LMCD1, MAMLD1, MPC2, NABP1, NPAS2, NPR1, NPRL3, NR0B1, NR1H2,
NRL, OXLD1, PANK3, PCK2, PGM5, PNP, POLR1C, PPP6R1, PRCP, PROS1, PWP1, PYGL, RAB3GAP2, RAD50, REG1CP, RNF167, SEC13, SH3BP5, SLC35A1, SNRPD1, SOWAHC, SYK, SZRD1, TAF1A, TALDO1,
TANC2, TBC1D1, TBC1D31, TBXA2R, TCF12, TCF3, TERF2, TLCD3A, TNFRSF25, TSC22D3, UBQLN2, UGCG, UTP14A, VAPB

Down-regulated or lower (197):
ABCA2 ABCF3 ABHD5 ACAA1 ACTL7A ADAM3A ADAMTS2 ADD3 ADGRA2 ADGRE3 ADH5 ADO AGER AGGF1 AHNAK AJAP1 AKAP13 AKAP9 AMH ANKRD46 AP3S2 APOA1 APPBP2 ARFGEF1 ARHGAP25
ARRB2 ATF7IP ATP6V1D ATP8B4 ATP9A B4GALT7 BACE2 BCL6 BHLHE40 BLNK BLOC1S1 BMP1 BRD3OS C12orf43 C19orf53 CACFD1 CALR CANT1 CAPNS1 CAPZA1 CASKIN2 CASP2 CASP7 CCN1 CCT3
CD247 CD81 CDC14A CDC16 CEACAM5 CENPC CHST3 CHST5 CKLF CLEC1B CLEC5A CLN3 CLTCL1 CNOT4 COL10A1 COL11A1 COL16A1 COL4A3 COL6A1 COPB2 CPA4 CPNE6 CPOX CR2 CRB1
CRISP3 CRK CRTC3 CRY2 CRYBB1 CSGALNACT2 CSTF1 CTNNA1 DBR1 DCK DFFB DHDDS DKC1 DNAJB1 DNPH1 DOT1L DPT DPY19L2P2 DSP DYNC2LI1 EDNRA EHF ELK4 ELP5 EML3
EP300 EPAS1 EVA1B FAM135A FGFR3 FH FKBP1A FLAD1 FN1 GAST GFPT1 GFRA3 GID8 GLDC GOSR1 GRID2 GRM1 GTF3A GUCY1A2 H2BC8 HADHA HBQ1 HCG4 HDLBP HEPH
HESX1 HFE HLF HLTF HMGN5 HMMR HSD17B12 HSPH1 ID2 IDS IDUA IGF2R IGFBP6 IGHM IKBKE IL16 IL17RC INAVA INVS KNOP1 KPLCE LAMA3 LINC00574 LRRC41 MACF1
MAP2K7 MAPKAPK5-AS1 MELK NAV2 NGRN NR0B1 NR0B2 NR2E3 NRIP3 OGT OSER1 PCM1 PDLIM1 PKLR PMAIP1 PMM2 PPP1R13B PRR16 PTK2 PTPRC PUF60 PVR QTMAN RBM15B RETREG2
RFX5 RNF34 RPL18 RPL39L RRP8 SATB1 SGF29 SHLD2 SKIC2 SKIC8 SMNDC1 SRC TADA3 TIMCC TLR4 TRIM2 TSEN2 UBE3B VCAN ZNF10 ZNF783 ZNHIT2
